Organism: Homo sapiens
Source: Enrichr library LINCS L1000 Chem Pert
Set type: genes differentially expressed after treatment with a drug or compound
Resource: https://clue.io/

Up-regulated or higher (87):
MLEC, IREB2, CHAC1, ZSCAN16, ZNF93, ITGA4, KRT4, HUS1, UBR7, ITGA2B, RNF167, KCND3, OSBPL7, PCNA, ZNF787, CALY, ZNF839, PGAM1, WASHC3, ZNF79, ZNHIT6, TJAP1, IMPG1, ZZEF1, IGHMBP2,
PLCE1, IKZF1, IL16, KIAA0894, IFNAR1, CEP76, PATJ, HTR5A, USP15, CYP2E1, CTNNAL1, ATP1B1, ZNRF4, HSPG2, DISC1, IVD, HUNK, ITGB1BP1, PCBD1, ZPBP, TCP11L1, ZNF84, IPPK, ZZZ3, KLHL27,
YME1L1, ZBTB24, PAX4, HTR3A, DKFZP434A062, NR0B1, INPP5B, DYNLT3, IGF1R, ARID4B, ACBD3, POLR1HASP, PSG3, MOCS2, ZYX, PRPF18, RBKS, NR4A2, ZNHIT3, ZNF783, NR0B2, KAT7, PTMA, MAPRE3, PHKA1,
ZNHIT2, ZNHIT1, ZRSR2, ZSCAN12, TADA3, CPD, OGFOD1, REEP4, ZP2, PIP4K2A, ITGA10, NPDC1

Down-regulated or lower (47):
ARHGAP26, CPS1-IT1, HSD17B12, AQP1, CSNK2A1, PRKACA, CLDN7, CDC14B, C6orf62, TMEM230, CCNF, GNG11, PUM2, IGFBP1, ABCG1, GULP1, CPS1, BICD2, HCG4, HDLBP, ENPP1, TMEM109, PRB1, CNPPD1, ARHGAP35,
ADCY2, CCL5, ZWILCH, ADAMTS2, DEPDC5, FGFR2, PAPPA2, ADSS2, BNC2, PTGER4, ALDH18A1, ZWINT, CALCB, DHRS2, NPY, DNAH17, ABCC3, DSG2, EHMT1, AURKA, CSPG4, IGFBP2

Gene set: CPC002 HA1E 24H-norethynodrel-10.0
